CPC005 PC3 6H-purvalanol a-10.0
Homo sapiens, Enrichr library LINCS L1000 Chem Pert

Set type: genes differentially expressed after treatment with a drug or compound
Resource: https://clue.io/

Up-regulated or higher (59):
MIS18A, OGFOD2, FAM234B, IL16, NR0B2, PTK2B, GAPDH, BTBD3, ATN1, CADM4, AOX1, P2RY2, PIGF, HHLA1, LAMP5, GRK6, QPCTL, KCND3, CAT, HSPA13, ATP8B2, STAMBP, KIRREL1, ASGR2, METTL4,
TGM3, ADH5, UBE2C, HSPG2, NRXN2, CSNK2A1, LY75, AP3S2, FMR1, CDK16, IDH3A, IDUA, APOC4, ACVR1B, PRY, ITGA2B, GTF3A, SHTN1, ATOSB, DEFB1, NR0B1, WASHC3, PMAIP1, ADRA1A, CYP2A7P1,
CRY2, APOA1, CLN3, ZWINT, GGCX, SYNRG, JMJD7, CASKIN2, C5

Down-regulated or lower (72):
- ACSBG1 (acyl-CoA synthetase bubblegum family member 1)
- AKR1C1 (aldo-keto reductase family 1 member C1)
- AKT3 (AKT serine/threonine kinase 3)
- APPBP2 (amyloid beta precursor protein binding protein 2)
- ARHGAP11A (Rho GTPase activating protein 11A)
- ARHGAP25 (Rho GTPase activating protein 25)
- ARHGDIB (Rho GDP dissociation inhibitor beta)
- ARHGEF40 (Rho guanine nucleotide exchange factor 40)
- ASAP2 (ArfGAP with SH3 domain, ankyrin repeat and PH domain 2)
- ASB1 (ankyrin repeat and SOCS box containing 1)
- ATP5MJ (ATP synthase membrane subunit j)
- BABAM2 (BRISC and BRCA1 A complex member 2)
- BACH1 (BTB domain and CNC homolog 1)
- BAD (BCL2 associated agonist of cell death)
- BECN1 (beclin 1)
- BLVRA (biliverdin reductase A)
- BMP7 (bone morphogenetic protein 7)
- C2CD2 (C2 calcium dependent domain containing 2)
- CALCRL (calcitonin receptor like receptor)
- CAMSAP1 (calmodulin regulated spectrin associated protein 1)
- CCL5 (C-C motif chemokine ligand 5)
- CD47 (CD47 molecule)
- CD84 (CD84 molecule)
- CD86 (CD86 molecule)
- CDH18 (cadherin 18)
- CDKL5 (cyclin dependent kinase like 5)
- CENPC (centromere protein C)
- CEP164 (centrosomal protein 164)
- CLDN9 (claudin 9)
- CNIH1 (cornichon family member 1)
- COA1 (cytochrome c oxidase assembly factor 1)
- COASY (Coenzyme A synthase)
- COL5A1 (collagen type V alpha 1 chain)
- COPS8 (COP9 signalosome subunit 8)
- CYP4A11 (cytochrome P450 family 4 subfamily A member 11)
- DAXX (death domain associated protein)
- DEGS1 (delta 4-desaturase, sphingolipid 1)
- DNAJC4 (DnaJ heat shock protein family (Hsp40) member C4)
- DOCK6 (dedicator of cytokinesis 6)
- EHMT1 (euchromatic histone lysine methyltransferase 1)
- EML3 (EMAP like 3)
- EN2 (engrailed homeobox 2)
- FERMT2 (FERM domain containing kindlin 2)
- FGF18 (fibroblast growth factor 18)
- FRAT1 (FRAT regulator of Wnt signaling pathway 1)
- GAP43 (growth associated protein 43)
- GFI1B (growth factor independent 1B transcriptional repressor)
- GPATCH3 (G-patch domain containing 3)
- GTF2A1 (general transcription factor IIA subunit 1)
- HAMP (hepcidin antimicrobial peptide)
- HIKESHI (heat shock protein nuclear import factor hikeshi)
- HROB (homologous recombination factor with OB-fold)
- IL6ST (interleukin 6 cytokine family signal transducer)
- INPP1 (inositol polyphosphate-1-phosphatase)
- IPO13 (importin 13)
- LSR (lipolysis stimulated lipoprotein receptor)
- MTERF3 (mitochondrial transcription termination factor 3)
- NENF (neudesin neurotrophic factor)
- NRAS (NRAS proto-oncogene, GTPase)
- OTUB1 (OTU deubiquitinase, ubiquitin aldehyde binding 1)
- OXCT1 (3-oxoacid CoA-transferase 1)
- PPP1R17 (protein phosphatase 1 regulatory subunit 17)
- PSME2 (proteasome activator subunit 2)
- PUM2 (pumilio RNA binding family member 2)
- RGS10 (regulator of G protein signaling 10)
- RPN1 (ribophorin I)
- SNHG20 (small nucleolar RNA host gene 20)
- STAT5B (signal transducer and activator of transcription 5B)
- TFDP1 (transcription factor Dp-1)
- TNFRSF21 (TNF receptor superfamily member 21)
- UBE3C (ubiquitin protein ligase E3C)
- ZC2HC1C (zinc finger C2HC-type containing 1C)
